Gene set: MEX3A
Species: Homo sapiens
Database: Harmonizome dataset CM4AI KOLF21J CRISPRi Gene Perturbation Atlas
Description: mex-3 RNA binding family member A.  (NCBI Entrez Gene Database, 92312)
Set type: gene perturbation
Association: gene-gene perturbation associations by differential expression of gene A following perturbation of gene B
Measurement: gene expression by RNA-seq

Increased expression (186):
FAM9B, CYP2E1, EPPIN, PCDHB6, CILP, CES5A, LRG1, GRIA2, GYPB, BSND, NPPC, OASL, OR4N2, TBX20, TAS2R3, LAPTM5, AGTR1, SLC5A7, DUXB, KCNMB1, GIMAP4, LGALS2, CLEC14A, SPX, FAM181B,
ITIH6, ABCA4, EVPL, FAM9C, LGALS4, NRAP, ALPK2, BAAT, MS4A15, SPP2, CD68, DLL4, GNRHR, GPR101, DTHD1, KLHL33, TLE6, H3-5, IRAG2, CLDN16, MGAM, ADGRG7, RHCG, SLC2A5, ADRB3,
CCDC9B, CBLIF, CIMAP2, WASL-DT, ANKRD42-DT, PEAK3, CFAP157, PLPP4, DIPK2B, MINAR2, OR52E4, LY6H, PGC, ZNF575, CATSPER3, CATSPER1, CD79A, ANXA13, HPR, TUBA3D, C1QTNF8, OR2L2, ROPN1, GPR88, PLEK2,
FGFBP1, VCX3B, UTS2, PGLYRP3, NPFF, COXFA4L2, SLC6A17, CFB, PABPN1L, DNAJB13, KCNK3, GNA15, LRRC15, PYHIN1, UGT2B17, CHRFAM7A, SPRN, SLFN12L, SAMD5, HLA-DQA1, ARL13A, ERICH3, KLK3, GOLGA6D, SPATA4,
TBC1D10C, BPIFB4, GET4, CXCR2, C16orf78, S100A14, KLHL6, EBLN1, FAM209A, LCNL1, PCDHGA2, P2RX2, RUFY4, OR56B1, LAMB4, DNAH12, ITPKA, LAMB3, LAMP3, GALNT15, FOXP3, CFP, PADI4, POPDC2, C5orf46,
NPR3, TPH1, TPRX1, GAS2L2, CBFA2T3, ALDH3A1, PCDHGB1, IGLL1, DAND5, PSORS1C2, NKX6-3, KCNA1, NUTM2A, POTEJ, PXT1, MT1A, PENK, PPIB, LBP, GABRB1, ANKRA2, TMEM37, UBE2N, TRIM58, UBA1,
CIAO2A, CDK17, MYC, FGF8, TCAP, UTS2B, LRRC66, CCDC51, MTHFD2, NDUFA8, FIBP, SECISBP2L, PIN4, RBBP8, WSCD1, SMKR1, TRNAU1AP, ZBED8L, BSG, TTC21A, TTLL11, CERS1, ATF1, ALOX5, LIPA,
DDX6, ADISSP, PAPPA, LIPT2, CHD3, PRPF6, GRID1, GABRG1, SGSM3, RPL28, PDGFRB

Decreased expression (104):
ASB16, DNAH10, ACSL5, MDGA1, PLA2G4A, SYTL3, HSPB6, DEGS2, AMDHD1, TMEM217, RSPH1, CCDC42, SERPINE1, IL17REL, PCDHGB2, PCDHGC3, TTBK1, SCIN, LGSN, AKR1C2, SUMO4, BST1, IL21R, NSG2, DEFB131B,
WNT4, GOLGA8K, DND1, DRC5, ITGA10, FRG2C, LMNTD1, TMPRSS6, CAGE1, CFAP206, MAMLD1, RAMACL, SPMIP3, DDIT4, CCDC74B, EFNA3, MYO1B, SFPQ, L1TD1, KLHL5, USP4, STON2, TMEM116, SMARCD1, MARCHF7,
EPB41L4A, ZNF287, HBQ1, TSPAN5, PITHD1, PUS10, ASF1A, TRIO, KCNJ13, PSMC1, PPP1R3C, EPHA10, FOXP1, TEC, GPAT4, PAQR8, SPRYD3, CERK, DCHS2, ASAP1, THEM4, DYNC2I1, B3GAT1, CFAP74, PWWP3B,
PTCH2, FOXRED1, PROK2, PPP2R5D, GTPBP1, SETD6, RAB28, DHRS13, SMOC1, CLIP4, MGAT4C, EIF4G1, GRK5, GFY, DNAJC28, SLC16A8, CTSO, SCUBE3, RSPH10B2, SIDT1, NAT1, ACVR2B, PLIN2, CAB39, TNRC6B,
PMEL, RBM15B, DNAH3, LIPT1
